Gene set: Diabetic Neuropathy C0011882 mouse GSE11343 sample 7
Species: Mus musculus
Database: Enrichr library Disease Perturbations from GEO
Study: GSE11343
Set type: genes differentially expressed in disease samples or models against controls
Resource: http://www.ncbi.nlm.nih.gov/geo/

Up-regulated or higher (267):
Fen1, Retnla, AU022434, Slc44a2, Bag1, Igtp, Slc43a3, Igfbp7, Fos, Ccl8, Ehd4, Nherf2, Zfp212, H2-T23, Rbp7, Cpne6, Gm10709, Rap1gap2, Ear2, Cavin2, Hdgf, Rps26, Zmpste24, Mknk2, Aldh3a2,
Nbl1, Sh3bgrl3, Mxra7, Cdc25b, GM19586, H2-Ab1, Retn, Fam234a, Tmem130, Mcpt4, Klk1, Rpl36, Pepd, Tgtp1, Grina, Cox8b, Kcnj13, LOC100504949, Gm16374, Aqp1, Arhgdia, Comp, Nmb, Fam107a, Gstp1,
Acot7, Pcp4, Crabp2, Psmc4, Tmem234, Krt19, LOC100503055, Nckap1, Apold1, Psmb5, Map7d1, Egr1, Fmo1, Osbpl2, Mmrn2, Eci2, Abcg2, Cplx1, Mrap2, Pcp4l1, Dpep1, Cytl1, Clstn1, Atp5mc3, Tpsb2,
Slc2a1, Pink1, Gnl2, Rpa1, Snrpn, Ramp2, Sfxn3, Avil, Cry2, BC004004, Ddn, Atp6ap2, Rps15, Serpina1a, Klf10, Pltp, Flot1, Sgf29, Phlpp1, Hpcal1, Prx, Nr1d1, Lrpap1, Stab2, Rps6-ps4,
Ywhae, Lxn, Sdhb, Mak16, Zfp35, Perp, Cyp26b1, Rpl13, Slc3a2, Cd209g, Gstt1, E430024C06RIK, Hoxd9, Eif3g, Ctdspl, Bnip3, Cfd, Pdk4, Elob, Ddit4, Rnase2a, Pls3, Cope, Hars1, Lbp,
Lrrc8a, Cndp2, Serpinb1a, Scn4b, Trarg1, Ldha, Akr1a1, Ctdsp1, 1200016E24RIK, Piezo2, Cxcl13, A130040M12Rik, Sdc1, Lgals3, Gm14290, Tnnc1, Spink1, Sephs2, Nfkbia, Adig, Myrip, Gsta4, Tmem223, Eno1b, Hddc2,
Cyp2e1, Arhgap42, 1200015M12Rik, Thbs4, Wdr7, 3930401B19Rik, Cd209f, Hint1, Ywhab, Ablim3, Ccl6, Mt1, Ephx1, Idh3g, Ndufv1, Spock2, Fkbp1b, Rpl34, Kank4, Ctif, Ss18l2, Ubl7, Flot2, Sema3g, Prph,
Brap, Apoc1, Uqcc5, Lims2, Smim1, Rab11fip5, Chchd10, Gm12508, Atp5mk, Adgrf5, Tmem176b, Podxl, Acaa2, Tmem88, Inmt, Epas1, Lypd2, Rtca, Fxyd2, Vwf, Anxa8, Mcpt2, Pacsin2, Gars1, Trnp1,
H2-L, Asns, Glis2, Snrpb, Tspan13, Cldn5, Rps27rt, Prom1, Med22, Wdfy2, Csrp2, Igf2bp2, Sptan1, Prdx5, Uba52, Ctla2a, Klf4, Ly6c1, C3, Emcn, Capn2, Gpc1, Ndufv2, Prickle1, Cma1,
Eif3k, Urod, Cisd3, Sppl3, Tnip1, Ptprb, Acat2, Mpeg1, Uqcrc2, Csf2rb2, Itgb7, Adrm1, Fh1, Cpa3, Myl2, Klk1b9, Mela, Shisa3, Capns1, Resp18, Gon4l, Abcb1a, Dgka, Plvap, Fxyd7,
Ndufs7, Ctbp1, Tek, Pla2g4b, Rps28, Bhlhe40, Igfbp6, Dbp, Epyc, Ahnak2, Gapdh, Rnf185, Cpsf4, Rps29, Ifitm3, Scara3, B4galt1

Down-regulated or lower (333):
H3f3a, Igf1, Gfap, Mrc1, Rnf145, Stx16, Fkbp2, Cd9, P4hb, Sptssa, AW046287, Ftl1, Ccndbp1, Gm10269, Selenof, Tpm2, Gpbp1, Fkbp7, Scd2, Hsph1, Btf3, Hspa1b, S100a4, Zic2, Tnxb,
Sipa1l2, Rbp4, Pcbp1, Pfn1, Erh, Ecm1, Ccl7, Nnat, Fxyd3, Marcks, Tvp23b, Eif1b, Gabarap, Cpxm1, Selenok, Csde1, Parm1, Srsf5, Lhfpl2, Atp5me, H3f5, Atp5f1e, Plp1, Oaz1-ps, Mrps6,
Dusp6, Slc71a2, Plaat3, Prelp, Sncg, Dcn, Mdk, Nedd4, Sap18b, Serpinf1, Rps3a1, Pdlim2, LOC100504128, Hmgb1, Smim48, Gpc4, Cdkn1b, Gprc5b, Cd302, Ptma, Pf4, Zic1, Rplp0, Fxyd5, Ugt8a,
Vit, LOC100504952, Bsg, Fam178b, Sat1, Mrpl42, Fth1, Pfdn2, S100a8, Laptm4a, Ugdh, Dlg3, Kdelr2, Id3, Morc4, Rhob, Arpc1b, Hmgn3, Mgp, Mrpl24, Cst3, Timm8b, Lama2, H19, Hnrnph1,
Plxdc1, Arpc3, Rida, Dbi, Hmgb1l, Gpc3, BC052688, Chsy1, Crispld2, Itm2c, Nenf, Rsl24d1, Clk1, Ndrg4, Malat1, C1qc, Col3a1, Hsp90b1, Stmn1, Ogn, Arl8a, Ptgds, Efemp1, Coxfa4, Gng11,
Gatm, Mrps33, Ccl21a, Snrpf, Hbb-b1, Gm8894, Irf2, Mal, Serpinh1, Gpm6a, Akr1b1, Ptges3, Gm14419, Rnf7, Asah1, H2bc4, Ccl11, Calr, Phldb2, Fstl1, Lgals1, Arl6ip5, Med21, Prnp, Snap25,
Thbd, Fgfbp1, Tuba1b, Hspd1, Anxa5, Senp3, Serinc5, Psmb2, Dnaja1, Col1a2, Dnajb2, Nfe2l1, Ptn, Spp1, Cfl1, Sdc2, Rpa3, A2m, Slc6a13, Lgi4, Orm1, Nap1l1, Fnta, Ckb, Tmem256,
Ppib, Immp1l, Slc13a4, Igf2, Fmod, Rps14, Sfrp2, Rplp1, Fbn1, Naa20, Timp3, Fabp7, Abca8a, Ap3s1, Sox8, Ccn2, Actb, Rpl6, Lyz2, Insig1, Selenom, Col1a1, Hspe1, Tmco1, Trappc2l,
Cfdp1, Gm5805, Sparc, Lamc3, S100b, Aldh1a2, Calm2, Myl9, Gpx7, Col15a1, Adamts15, Stab1, Cryab, Hspa5, Gpx4, Vwa1, Acyp2, Txnip, Thbs1, Igfbp5, Bccip, Trf, Gm12481, Olfml3, Sdhaf4,
GM20249, Adh1, Ank, Rhoj, Fn1, Zfp931, Gng10, Rcn3, Lum, Rpl22, Itgb8, Rhou, Tagln, Leprot, H2bc13, Srp14, Hexa, Hsp90aa1, Gm2710, Ccdc80, Irf2bp2, Tspan31, Tmsb4x, Oat, Arpc1a,
Gstm2, Amfr, Hmox1, Itm2a, Dhrs3, Serpine2, Paip2, Pdia3, Ccl2, Saraf, Rhoc, Gm5643, Gadd45a, Cacybp, Hp, Evc2, Pdpn, Phlda1, Dpt, Maged1, Col5a2, Hnrnpa3, Rpl22l1, Glipr2, Prxl2b,
Hax1, Ndrg1, Npc2, Ahsa2, Lamp1, Ostc, Nop10, Apoe, Gpx8, Gm3150, Hsp90ab1, Snrnp27, C4b, Spcs2, Nefl, Myadm, Poglut3, Hnrnpa1, Eif4a2, Igh-VJ558, Skp1, Vkorc1, Ccn3, Hexb, Pmp2,
Pros1, Swi5, Tceal8, S100a9, Dapl1, Atf5, Naca, Lamc1, S100a11, Tgfbr3, Sec24d, Tceal9, Smarcc2, Cldn25, H2bc21, Stra6, Myl6, Cp, Eif2s3x, Pcolce, Ccl12, Bcap31, Scd1, Manf, Rpn2,
Sostdc1, Gstk1, Npm1, Rpl28, Ldlrad3, Asgr1, Rpl32, Vtn
